MCF7 AG-490 10NM 24H
Homo sapiens, Enrichr library Sciplex Drug Perturbation Signatures 2025

Set type: genes differentially expressed after treatment with a drug or compound
Resource: https://jaspar.elixir.no/

Up-regulated or higher (499):
ATXN1, SPSB1, CELF1, GAN, CCND1, LRCH3, OXR1, FNBP4, EIF4G3, ZHX3, LAMC1, PLAA, FUBP1, PDIA4, GMNN, SFXN2, KDM4B, RBM12B, NEK7, GLRA3, UBL3, RB1CC1, VPS72, ADISSP, TAF3,
SLC35F5, MSH2, NHSL1, ANKRD17, SENP5, R3HDM1, BZW2, LMBR1, PRPSAP1, RGS12, DPP7, EIF2AK3, DENND1B, XBP1, PRDX1, FOXRED2, DRAM1, CDK19, USP34, MAPK1, PLXDC2, TNK2, TBC1D1, NAA38, IREB2,
SHOC2, PI4KB, EAPP, ABHD12, MSL2, WWP1, WDTC1, PRKCE, PTK2, ARL6IP1, MRPS5, STC1, PPIG, PALLD, RPS6KA3, STYXL1, SPIRE1, SFPQ, SET, RHOQ, HINT1, CNKSR3, UBXN4, CSDE1, ABCA5,
TUBD1, PTPRD, HDGF, EI24, RC3H1, COX5B, PIK3CA, PSMB4, CKAP5, MGRN1, LTBP1, TRAPPC10, SRRM1, AP4E1, GPBP1L1, CXXC5, DDTL, PTPN2, PIAS3, NT5C2, RASAL2, RILPL1, MACROD2, SLC25A36, PLOD2,
CERS6, LARP4, RNFT2, SCAF8, PKIB, TRIM37, RMND5B, PCDHB16, YIPF4, ROCK1, TMCC1, MAVS, ACLY, CHD7, POM121, CCDC18, UBE3A, YAF2, GRHL2, SULF2, SETD5, FDFT1, SHTN1, FAF2, BOLA1,
ZZEF1, TTC3, PTMA, CREB1, LGALS3, GIGYF2, NBEA, BANP, THRB, ABCF2, KIF14, EEF1A2, DNMBP, ASS1, ELAPOR1, CUX1, CHCHD2, ZBTB1, PIK3C2A, USP32, CENPX, NIPBL, CDPF1, MED12, UST,
CTCF, SON, PSMA5, CEP55, CPA6, CFAP44, IGFBP5, PRPF8, VPS9D1, KRT8, STARD10, TPD52, CUL1, COL12A1, FOXJ3, RAB7A, RPS6KB1, PACS1, CALCR, RNASE12, EPS15, CDK2AP2, TULP4, DFFA, KRIT1,
WASF2, FNBP1, BMPR2, TOP6BL, PPDPF, CHST15, FARP2, UBAC2, SLC38A1, RHOBTB3, N4BP2L2, ADAM15, H2AC6, SYNRG, LURAP1L, S100A13, EPN2, LCORL, SQLE, LYPD6B, NF1, TAF7, SLC29A2, RB1, QPRT,
PTEN, ITPR2, ITSN2, INHBA, PTPRA, ZNF516, SORT1, SLC6A6, NCOA3, KNTC1, SLC24A3, MYO1D, NFKBIZ, TBC1D5, KPNA2, ABI1, TBL1XR1, PAWR, NDUFA13, HIPK2, KDM3B, HNRNPH1, GRB2, SRSF10, RNASEK,
AKT2, ACSF2, VGLL4, SACK1B, WDR70, PITRM1, MAST2, TMED2, TAOK3, LONRF2, CARM1, MKI67, ABLIM1, RAD23B, CREBBP, MYO9A, DHX16, RBM25, USP48, LSM4, ACTN1, GLCCI1, CTNNA1, ATP5F1D, GNA11,
USP22, LAMP2, FBXW11, HNRNPD, EPC2, ENOX2, SLC22A23, SERPINE1, TAB2, SCUBE2, EP400, ADAMTS19, ARHGAP35, AKAP13, BCAS3, PCED1B, KDM5C, CCSER1, KIF5B, KMT2A, GIPC1, ARHGAP26, STX6, SRPK2, MTCL2,
PPM1H, MECOM, ALCAM, NUP210L, FCHSD2, UBR1, PALS1, CSPP1, ERC2, NFIB, RNF115, CAPN7, CA2, VPS4A, ABHD17B, ZMPSTE24, GPR157, ADIPOR2, OSBP2, CNOT1, HECTD1, STARD13, MAP7, TTC39A, ANKRD13C,
KTN1, MPG, TOGARAM1, ABCF1, AHCYL2, AOPEP, MRTFB, ERLEC1, UBQLN1, BABAM2, GPC6, NCAM2, PHF12, WDR73, ZFYVE9, CD63, MBOAT7, DCTN1, SOS1, SPECC1, AFF4, LPP, FAM168A, TDG, CRABP2,
EXOC4, UBAP1, HIF1A, CHD4, CUEDC1, CEP350, GTF3C2, USP4, PSMC3, ATOSA, CCDC12, EPCAM, RHOB, PPP1R13B, PUM2, TBC1D2B, FZR1, AK3, VPS8, SPPL2A, CBX1, DDRGK1, MAP4, RARA, TOR3A,
MAML1, PHIP, SCFD1, STAU1, SLC39A6, FBXL17, ACAD10, FARS2, RNF10, POLR3C, INVS, TPD52L1, SLC6A14, KRT19, COP1, ATXN7, TMEM135, TMEM164, ESR1, CCDC6, SHROOM3, ZMYND8, PTTG1IP, UBE2R2, SLCO3A1,
RALGAPA1, ATG7, TOP2A, WNK1, BZW1, KIAA0825, ADRM1, PRR11, ZFP36L2, TARS2, TRIQK, PRKAR1A, MED13, SH3BP5, IWS1, SREBF2, WWOX, BICD1, SPINT2, RSF1, HNRNPL, HS2ST1, AIG1, STK38, PRCC,
ESYT2, H4C8, ECD, PSMB7, SKA2, SLC3A2, UFC1, CDV3, XRN1, IL10RB, WASHC4, UBR4, LMAN2, SPNS1, CEP70, FOCAD, FREM2, KIAA1328, PHF21A, FLNB, ASPM, MBD5, PHACTR2, ZNF609, PPFIA1,
USP42, SLC12A2, PAPSS2, NR2F2, HAGH, ELOF1, AIFM1, DUSP16, TMEM131, H2BC5, KRT18, EXOC6B, KDM5B, UQCC1, SORCS1, AGR2, TRAFD1, SECISBP2L, CDC42BPA, SDAD1, DLGAP5, BIRC6, INTS2, MAGI3, KIAA1958,
NEDD4L, UACA, CDYL, HSCB, SCD, MAP7D3, GSK3B, PHLPP2, TPGS2, CDC25C, PANK3, PKP4, GNAS, LNPEP, CDC27, DLG5, MARVELD3, ZFAND3, NCOA2, USP3, PTPRK, STXBP5, MAP3K7, TPX2, FBXW7,
MLF2, VIRMA, EXOC3, MREG, ARPC4-TTLL3, TTC17, TANC2, ACIN1, PGR, MYCBP2, CA4, ANK3, ENSA, WAC, ANKUB1, CELSR2, TMEM184C, CEP170, UNKL, GNGT1, AHDC1, XRCC4, CERT1, S100PBP

Down-regulated or lower (499):
ZNF107, DDX56, RPS27A, ZFP64, ITGB5, SACK1H, RAP1B, MTG2, TRIM28, SPIDR, MTMR3, CNTRL, MEIS2, RUNX1, GNAQ, RINT1, PPM1D, BCL2, TPM4, YWHAZ, SQSTM1, TRPS1, FLNA, ZHX2, MCM3,
SYT10, ERBIN, EEF1B2, NUMB, LRP1B, RPS17, DICER1, NSMCE2, CENPP, DDR1, HIP1, TAF15, LDHA, MYO10, CCDC57, KRT80, BCAS4, RPS23, EIF2AK2, ATP2B1, SLC7A1, SVIL, RSRC1, CEP128, DSPP,
H3-3B, TRAPPC9, CHURC1, FASN, ZER1, WSB1, HIVEP3, SYTL2, TUG1, BRCA1, SYNE2, UBTF, DSCAM, MAP2K2, PIGL, MYO5C, PABPC1, ATXN7L3B, TFRC, EPHA4, MACC1, RPL18, RPL15, SH3YL1, PPP6C,
DPP8, CLSPN, GMEB1, CCDC170, DEPDC5, ZNFX1, TMED10, WIPF1, KMT5B, FOS, H4C3, LUZP1, DNAJA3, RPS6, ATL3, HELZ, PDXDC1, KCNK6, PLXNA3, STX17, TET3, NECTIN2, EZR, CD81, PHF14,
MYO1E, PAFAH1B1, MED13L, ASH1L, GALC, OGFR, CST3, HUWE1, TENM3, TOP1, ILF3, RPRD2, OGT, RPL30, ZMIZ1, EGR1, NEBL, NDUFAB1, NUCKS1, SPTLC2, TSR1, MAP3K20, BMP7, RPS21, ZMYM2,
PRRT3, BCL2L11, APPBP2, THADA, SEPTIN6, ETF1, SLC4A10, RBBP4, NIN, SKIL, MECP2, RNASE3, CD59, SMURF2, ACSL3, ATP8B1, VKORC1L1, ARFGEF2, KANSL1, RALY, SRSF4, SNRNP200, MYADM, SEPTIN9, POLR2A,
RPL10A, HDGFL3, RMDN1, RNF213, MARK3, CORO1B, PARD3, MBTPS1, MCM4, SMAD3, SLC4A7, ZNF791, BRIP1, PDS5A, ABL2, TUBB, SYT1, SLC1A5, PSEN1, TIAM1, EML4, RPL37A, GPRC5A, LRPPRC, DAPK3,
RHPN2, ADNP, JMJD1C, RBM6, KIAA1671, SERINC3, RERE, DOCK7, DHRS7B, SPRED2, WDR59, HSPD1, RBPMS, GTF2IRD1, EPB41, UNC13B, DMXL2, SRRM2, SND1, PHLPP1, KAT6B, MCM10, GOLGA4, COXFA4, ARB2A,
CDC42SE2, ACTR2, KPNB1, BTBD1, EHMT1, NOCT, RPS5, PRKDC, OLA1, RNF149, HMCN1, ACBD6, CANX, CD151, MRPL13, RTN3, DIDO1, STK10, ATP5F1E, LGALS3BP, PPCDC, NPDC1, RPL28, MAPT, AGO3,
VCL, CFDP1, USP37, ERC1, EHBP1, TMEM64, MAP4K3, RPL29, RPLP0, PLEKHA6, DIS3L, PCDH7, RPS8, DHX36, ZNF217, ZNF652, TFF1, COX8A, FBP1, CALR, PTPN4, NIPAL2, KLHDC10, TRA2A, PRLR,
HEATR6, RAD21, CCNI, RPS14, VMP1, ADAT1, MTHFD1L, MDM4, PDIA6, UNK, PLCB1, WDR44, CLIC4, ANXA4, CMC2, AK1, STAT1, EIF3E, UBAP2, ARNT2, RABGAP1, PRKRIP1, FANCI, HDAC1, NRP1,
SPPL3, PACSIN2, TRIM33, TUBA1B, FANCA, ACTG1, SIPA1L3, SPG11, TBC1D16, THOC2, ERBB4, TCTN3, PLXNA4, SPATA17, SERPINA2, SDC1, CAPZB, D2HGDH, ZNF292, NOP58, MTBP, CNOT10, HNRNPA3, REV3L, PCM1,
POTEF, XYLT2, TMPRSS4, SIPA1L1, EEF1A1, CLASP1, KYNU, DNAAF9, OSBPL8, SHANK2, SERPINA3, HSF1, DENR, PDSS2, PRKCSH, PDE8A, ZNF519, PPA2, TRIR, UBAP2L, ARHGEF12, ERCC1, POLR1A, MIS18BP1, PRDM2,
ATRN, TMEM254, P4HB, SEMA3C, NUDCD3, DSTN, SMIM14, PTGES3, KANSL3, TCEAL4, MBNL1, COX6C, SERINC5, ZNF804B, MYL12A, PBX3, CTNND2, VSIG10, MAST4, RPL8, RBM3, ENO1, STRBP, PPP3CA, FKBP3,
PDIA3, PTCD3, RAB10, PRKAG2, RAB22A, PREX1, G3BP2, TPT1, SIDT1, GDI2, NALF1, ECPAS, CPSF3, CLSTN2, TOPBP1, OSGIN2, GPATCH2, PARP9, POLE2, MAP2K1, ABTB2, RBBP8, UBE2E2, RPS11, ITGB4,
GABPB1, GPHN, SERP1, XPO1, UBE3C, KDM4C, MRPS34, PFKP, ZNRF1, MPP7, RPS16, ATP11C, ZC3HAV1, MACF1, CTSD, HLTF, GFRA1, NOC2L, PRKCA, ITGB1, SETX, ZNF148, MAP3K2, RNGTT, RAD51B,
SUPT16H, IGF1R, ATAD2, NUP210, LARP1, NECAB1, PPIP5K2, MBTD1, RPL12, TRPM7, NAP1L1, MAP3K14, VCP, RYBP, CAPZA1, PUS7, OVOL2, RBM47, RPL35A, DDX41, RC3H2, PITPNC1, SKAP2, HSH2D, ETV6,
KANK2, ATP2A2, TEX10, NDUFS5, CDCA4, TRIO, NRCAM, CDK6, PDXK, GALNT10, PFN1, BDP1, CYBA, NMRAL1, MALRD1, OSBPL6, SNX3, GSE1, ARL15, PXDN, PBRM1, PCBP2, PRICKLE2, MYO5A, FCHO2,
DENND1A, RAB31, LRBA, RPL27, RAB1A, LARP1B, EIF4H, ANKS1A, DLG1, PBX1, PLEC, RBM39, FOXO3, COX4I1, PCNX4, PTPRE, MYBL2, NT5C3A, MACROD1, RPLP1, HP1BP3, RAB3GAP2, CENPB, BCAS1, ITGB6,
CPT1A, ATP5MC2, TNFRSF12A, CAMKMT, ESYT1, ZNF710, PARD6B, SMARCC1, HOMER1, WEE1, ASXL2, CDK13, DNAJC5, CRTC3, APBB2, MICAL3, SMURF1, CLINT1, OGA, RPS29, PRRC2B, MVD, RPS19, DNMT1
